CRCGN014_HEPG2_3H:P02
Homo sapiens, Harmonizome dataset Carcinogenome Chemical Perturbation Carcinogenicity Signatures

withaferin-a 10.0 um perturbation at 3 h in HEPG2 (Carcinogenome)

Set type: small molecule perturbation
Association: gene-small molecule perturbation associations by differential expression of gene following small molecule perturbation
Measurement: gene expression by L1000 assay

Increased expression (714):
ABCC5, GPER1, CPSF4, CYCS, AMDHD2, LCN2, PTGS2, INPP4B, CIAO3, BZW2, E2F2, SRC, PCBD1, PNKP, RPP38, PPARG, CXCL2, SFTPB, SLC5A2, PLSCR1, KCNK1, AXIN1, CEBPZ, IKZF1, KCNE2,
NR1H2, PTK2, RPS6KA1, SMARCD2, CORO1A, MEST, BARX1, SLC9A3, UBQLN2, GJA9, LOC122526780, LOC128966586, ATP4A, GIPR, TSPO2, DNAJB2, RSPH6A, FAAP20, HCN4, MSRA, FGFBP1, OXCT2, MOK, SHB, CASP10,
VENTX, FUT1, FIS1, NT5DC2, SPTBN5, SLC22A14, DNASE1L2, MAP3K10, A4GNT, NKX2-5, ESRRA, SDK2, ADM2, CCL2, GBX1, MXI1, HHLA1, HOOK2, MEF2B, PRDM1, TLK2, TAF1, ATP4B, FUZ, PITX3,
SPIN2A, FOXB1, RASA2, MYBPH, RARG, HOXB1, CBLIF, NFATC4, PDE1B, INPP5K, P2RX6, ZNG1A, TCL1B, GJA3, OPRD1, FOLR3, PRICKLE3, KLK14, CREB1, NGF, SHARPIN, DENND2B, MC3R, TKFC, DNAAF8,
SSTR4, CHRND, INHA, RTL8C, HSPB1, TRAF6, PGM5, DAGLA, DOC2B, MUC3B, ALDH3B2, OMP, SSTR3, TSKS, CEACAM4, LIPF, MAGEA8, CKAP5, APBA1, S1PR5, CAPN11, HIC1, PDHA2, SLC12A9, CRABP2,
TREML2, MED25, GNAT1, XKR8, PLCH2, IDE, TNNT3, TLN2, CDK19, FSTL4, ACVR2B, OVOL1, PRLH, ZNF154, TEF, GFRA4, ACTL7A, CPLANE2, TP53I11, RBP3, FAT2, NSD1, ACBD4, TBX21, MCHR1,
TULP2, FRMPD4, EMX1, E2F4, GUCA1B, RCVRN, SCRT1, RTL8A, FSCN2, RPS5, LSP1, SGCG, DENND2D, RNASEL, DOK3, TRPV5, SLC9A2, CACNA1H, EMC10, RGL4, CRYGA, SIGLEC9, MLF2, NEUROG3, AMELY,
RAX, ADAM11, YIF1B, FOXO3, SLC7A4, TRIM11, SSX5, CYP21A2, BMP3, CCNF, NXPH3, SOCS2, P2RY4, ADAMTS7, GPR27, GABRD, MRLN, KRT32, LFNG, FN3K, HMX1, SYTL2, ERN1, FAM246A, AMN,
SEMA7A, DOC2A, GP9, PIK3R5, DRD5, PPP2R1A, NENF, CRHR2, MTNR1B, SCNN1D, KCNH4, CCDC71, KAT6A, PBXIP1, SLC66A3, BNIP3, DUSP21, ACAD10, HTR3B, PRR5, IL25, IFNAR1, LOC102723996, PLCE1, MVD,
FKBP8, U2AF2, FASTK, TRAPPC6A, PHKG1, POU6F2, ASIC2, ALX4, OR10J1, ARSA, SLC2A4, SHCBP1L, CRLF2, TSSK1B, HEYL, ARL4C, HUWE1, CCDC86, STYK1, TBC1D17, AJAP1, CCIN, ANGPT4, OR5I1, LOC124906280,
KCNQ4, VCY1B, ETS1, ARPC1A, MYL7, MBOAT7, TNFRSF13B, GRM2, ZNF446, LGI2, PDE12, REM1, KAT2A, OPN1MW3, FOXE3, CACNA1E, CARS1, PCDHGA9, GKN1, DRP2, MEOX2, ATP5F1D, MUC6, RORC, SEC31B,
ZNF444, RAD23A, ADAM30, GPR173, SEMA4A, ACADS, TPSD1, HTR1B, CLDN14, PMFBP1, SACK1E, B3GALT5, KISS1, DGKQ, GALR3, OSBPL7, NFKBIL1, WBP2, TAPT1, ARID3B, GAS6, CRYBA4, SCN2A, OBP2A, BCL7A,
PFKM, SLC25A4, RNPEPL1, PLA2G4B, IKZF4, GABRR1, FOXH1, DNM2, GUCY2D, TREH, NR5A1, PITPNM3, PNMA3, PPP2R5E, ASCL3, PLA2G6, CLDN17, POM121L2, CDON, FNDC8, ANGPTL4, ABCA4, CHRNE, DOT1L, CDK3,
RBMY1J, ZER1, REX1BD, TULP1, PTPN4, OVOL3, PLD2, ETV2, ATP8B3, USP29, DNAJC4, LMF1, CACNG2, BRME1, NDOR1, DKKL1, OGN, VAMP7, DTX2, GJB4, MDH2, PRRG3, FOXN1, CYP2A13, KLK11,
OR7C2, CATSPERG, PRDM11, PRSS50, NOTCH3, CACNG4, LSM14B, CABP2, ADRA2B, NPY4R2, BUB1B, ATP11B, PSD4, MYL4, ZNF787, DNMT3L, KLK12, EFHD2, TXNL4B, ARHGAP33, SMG7, SIDT1, CAMK1D, KIT, PLEKHG3,
ACTL7B, CCKAR, PCDHA6, ADTRP, ICE2, TRIM13, RPL18, PRR14L, CLDN15, RASAL1, GNGT2, GALNT8, GPR21, ARHGAP35, JAK3, S1PR4, TREX2, POU2F1, TNRC6B, GDPD3, TSSK2, GPR132, ALKBH4, GSK3A, NOX5,
CBR1, CYP11B1, GPRC5D, AQP7, POU2F2, CHRNA4, IRS4, KCNK2, PPIL6, BTBD2, BTNL3, CACNG1, TP73, AIFM2, BMP10, CRTC1, CYTH4, JADE2, OR10H2, WIZ, CNNM4, ELL, DEF6, CCDC33, IL36R,
TRAPPC3, DUX4, DHPS, CHD6, RNF216, SLC13A2, ATP2A3, VDAC3, RPS6KB1, TACR2, VPS39, ARHGAP32, ZNF407, FUT7, RAB3A, NUDT18, PLXNA1, TPO, TRPM8, LRTM1, NANOS1, ENTPD5, DIPK1A, CUL7, FFAR3,
KANSL3, PCDHGA1, RANBP3, ARSF, GAPDHS, SMURF2, AMBRA1, RPS19, GSC2, SPMAP2, DFFA, DCUN1D4, ACRV1, EPB41, HSD3B2, RASA3, CHRM3, TRIM56, ISOC2, CAMK2B, TNMD, IL9R, PRDM5, FGF16, H1-3,
ZNF282, NYNRIN, CCDC177, GPR31, LINC02210-CRHR1, NECAB2, TOMM40, HSD17B3, PTTG2, C5AR2, RGS19, ZNF671, CNOT3, ADAM18, SPAG7, CIBAR1, CHRNB3, CYP11B2, CCS, KCNC4, TBX4, MC2R, KLK13, NHERF4, GDPD2,
TMEM223, SNTG2, GHSR, PTGDR, CELF3, FKBP6, CNGB1, IFNW1, HRK, BRF1, STRADA, FGF6, GCNT4, KLF8, IL22, OSBP2, GUCY2F, SLC34A1, PTGDR2, PCDHGB5, RFX1, GABRR2, P2RY6, DAZL, RPRM,
PTGER1, SLC2A9, LMTK2, CACNA1F, SHC2, ANKRD36C, SPSB3, GABRQ, ZNRF4, MDM4, COL6A1, NEU3, RAB6B, PRX, HSPB3, INPPL1, KCNJ9, UBXN2B, LOC102724023, BTG2, CRYBG2, GCGR, PGLYRP4, WNT5B, NXPE4,
ZBTB7B, SCARB1, SPAM1, TRPM6, H2AP, ARMCX2, OR3A1, DCHS2, AMZ2, HMHB1, SLC8A2, CRX, CSNK1E, SNRNP70, HEATR6, EYA3, H3-4, GNRH1, GRK1, PMM2, CBX2, NUCB1, TREM2, PRDM12, STAP2,
PRKCG, SLC17A7, GET3, EXTL1, OR10H3, GFRA3, DROSHA, AP3M2, ATXN3L, PPP2R5B, NPAP1, LBX1, ADAMTS12, MICAL3, HSF4, CLDN9, SIGLEC8, OTUB1, TRABD, RIC8A, ZFP36L2, GIT2, LRRK1, SLC24A4, IL36RN,
BCL2L14, CRYBB1, PLSCR2, IL12B, ACKR5, MAPKBP1, SEMA3C, KCTD7, MTSS2, AKAP1, TRIM10, KIR3DL2, TRMT2A, VWA7, CER1, PRKCE, MTNAP1, TLR6, NEUROG1, KCNB2, SGSM3, GRIK3, APOL1, OCM2, CCNB1,
ERCC4, GNG13, AKT2, OSGIN1, RBPJL, SYNGAP1, BEND5, GPR162, MAP3K3, SLC4A5, CLPTM1, ABL2, PCDHB1, MRPL4, NTN1, GPC1, VEGFD, SAMD4B, NPFF, GRID2, COX6A2, PAK4, KLF15, CIITA, KRT38,
LZTS1, CALCR, PPP1R2C, ITGB1BP2, H4C7, LOC128966601, ALX3, ASIC4, ARHGEF18, HSD17B14, AFTPH, CDK5RAP2, SRY, LMOD1, OR2S2, HOXD9, HTR6, MBTPS2, VRK3, MAP2K7, UGT1A8, HAGH, TMEM109, B3GNT4, NTRK1,
COL19A1, TSHZ2, RIOX1, IVL, ARMCX4, CA4, NCR1, TNK1, KSR1, KMT2D, GABRA4, MROH7, AANAT, LDOC1, NEUROD4, POLR2J3, ZIC3, TTC23, TP53I3, MIER2, ZBTB48, ANGPTL2, GFRA2, GPRIN1, TAS2R4,
DEPDC5, AIPL1, LIME1, SLAMF7, CYLC2, EHD2, CDK7, DDX42, SDC1, HIVEP3, PTCD1, FGD1, TNIP3, TTC22

Decreased expression (203):
PCNA, TLCD3A, PPP2R3C, SPAG4, PRCP, TARBP1, LBR, TLR4, SLC35F2, CIRBP, CRYZ, GOLT1B, CHMP4B, ENOPH1, TSEN2, TM9SF2, XPNPEP1, ADI1, NGRN, ANXA7, EAPP, LPGAT1, COG7, GLOD4, TXNDC9,
HAT1, SLC25A46, BLVRA, TXLNA, ACOT9, WASHC4, CASP7, PSMG1, NUP93, YTHDF1, CASP3, TOMM34, ST6GALNAC2, CAB39, DSG2, ASAH1, CTNNAL1, CD58, NVL, TCEAL4, SKIC2, RGS2, USP22, TBC1D8, PIGT,
ZW10, HIF1A, ANXA5, MALT1, VAT1, SEC23A, YAF2, MNAT1, ITPA, WDR11, PSME1, CCND3, DEGS1, KLHL21, MFSD1, DNAJC15, SNRPB2, MYBL2, LSM6, BBS7, SMC4, PALB2, DDRGK1, BPHL, PANK2,
IARS2, POLR2K, GTF2H5, SNRPG, RNASE7, HACD3, DECR1, GCFC2, G3BP1, ZMIZ1, CGRRF1, BLMH, SLC27A2, PEX3, TM9SF3, TMEM11, GINS4, BNIP3L, DDB2, RXYLT1, CHUK, NUP85, AGL, POGLUT2, TRAP1,
DHRS7B, MYL9, RPN1, KHDRBS3, NKX2-2, SEC22B, RBBP4, GEMIN2, PECR, AGPAT5, CHEK1, HEATR3, SLC22A4, L2HGDH, KRT10, CAPN7, FAM114A2, HSD3B1, RPP40, DCXR, ATP6V0B, SQOR, CTPS1, ETFB, ZNF226,
HSD17B11, MSANTD2, SNRPB, TBC1D10C, SETD6, IGFBP7, ALDH18A1, TMEM47, DENND5A, NR2F6, GOLPH3, SCAF8, OXA1L, GCC2, GET1, TCERG1, SHOC2, LUM, SS18L2, SLC25A32, IFT52, TBC1D16, ARFGAP3, FGL1, DYNLT3,
TDG, EXOSC10, SLC2A6, IFNGR1, PCMT1, WASF3, LOC112694756, UAP1, XRCC6, CYTL1, CRNKL1, NNMT, TFDP1, SLC9A8, PDZD8, TMEM231, CDC37L1, POLR2G, IDH3B, CCNH, NEDD8, SYBU, ARHGAP17, NUP153, GMDS,
SRP54, SRSF6, NOP56, PRKDC, BRD1, PTBP2, APOE, TMEM9B, MORF4L1, KIFBP, TBPL1, CST4, CDS2, PLK1, TCTN1, PEX10, IMPA1, SRSF2, HSD17B7, ADGRG2, PSMA6, NUP54, CASP6, SF3A3, FDFT1,
GLT8D1, RRP12, DTD1
